Gene list: CPC002 HA1E 24H-terconazole-10.0
Species: Homo sapiens
Database: Enrichr library LINCS L1000 Chem Pert
Set type: genes differentially expressed after treatment with a drug or compound
Resource: https://clue.io/

Up-regulated or higher (70):
ACSF2 ADAMTS8 AOX1 ARHGEF12 ARID4B BNIP3 BRD3OS CCND2 CDC42EP1 CDK17 CEP76 COPS7B CPD CTNNAL1 CXCR5 CYP2E1 DICER1 DNAJB4 DNMT1 DYNC1LI2 ETS1 FASTKD5 GAPDH GGTLC1 GMNN
HTR5A HUNK HUS1 IGF1R IGHM IGHMBP2 ITGA2B ITGB1BP1 ITSN1 KAZN KBTBD11 KCNJ12 KDM4A KLHDC10 LRTM1 MARS1 MOG MPP3 NPRL3 NR0B1 NRG1 OLFML2B P2RY13 PDE4DIP PGAM1
PLCE1 PLXNB2 POU4F2 POU4F3 PRPF18 PRPF4 PTMA RBM8A RREB1 SNX11 SOS2 SPINK2 SYNRG TAPBPL TBC1D1 TIMP3 UBR7 UGDH WSB1 ZNF33B

Down-regulated or lower (45):
VPS28 DNAL4 DSCR4 CHD7 CREBBP CSH1 SSBP2 EGR4 DYNLL1 COMT DPYD FAM120A AMPD1 FMO2 ATF7IP CORIN AMPD2 HADHB DOK4 BABAM2 ADAMTS9 DEPDC5 C6orf62 AKR1C1 CALCB
CRHR1 CACNA1I CENPM PRB1 AURKA NTRK2 EHD1 ILK FBXW7 CEBPE DROSHA IKBKE ADCY2 COPS8 CEP135 AGAP2 DHRS2 PUM2 MAST2 ASS1
